Organism: Homo sapiens
Source: Enrichr library LINCS L1000 Chem Pert
Set type: genes differentially expressed after treatment with a drug or compound
Resource: https://clue.io/

Up-regulated or higher (37):
ACSF2, AGK, ANPEP, AP1S1, APOA1, ARRB2, ASMT, ATN1, ATP2C1, BIRC5, BUB1, CALD1, CAPN10, CDK5R1, CLEC11A, CYP2C9, DKFZP434A062, DNMT3L, DPT, EDA, EPHB2, FBXO11, FDFT1, FN1, GNAI2,
GNL3L, GUCY1B1, GUCY1B2, IL6, KAZN, PAGR1, PNLIPRP2, PSMA2, PTK2B, RAC2, SMNDC1, TCTA

Down-regulated or lower (17):
CTNNA1 MTCL1 CCDC15 ZNF79 ZNHIT6 CPNE3 HTT ZNF783 BAHCC1 DR1 NUSAP1 ZNF787 NPM1 ZNHIT3 PLEKHH3 ZNHIT2 ARID3B

Gene set: CPD001 MCF7 6H-wortmannin-10.0
